# GABRA5 knockdown 96h MCF7

Organism: Homo sapiens
Source: Enrichr library L1000 Kinase and GPCR Perturbations
Set type: genes differentially expressed after knockdown, knockout, mutation or overexpression of the named gene
Resource: https://clue.io/

Up-regulated or higher (300):
PCDHA5 EMX1 KRTAP5-8 LOC100288594 LRRC19 H3-4 MED25 GARNL3 EIF3M G6PC2 TAF7L MLL4 TEF INE1 ACAA1 FGD2 LIPE RAB11FIP3 SCAI MYO3A TRGV5 FBXL15 CAV2 IGHG1 PRMT3
B3GALT5 GCM1 ZMYM6 TUB DDIT4 LAP3 TNXB SDK2 ADGRD2 CHRNG AKAP6 APBA3 KCNJ2 HRH3 CBLIF GNRH1 CCL2 SIM1 ERAP1 MYH1 CEBPZ RUNX1 ATG10 TREML2 GPR31
ABHD18 SERPINA4 CCL7 RARS2 TOX4 ZFR TRMT61A CDH8 PRRG3 PTH AVPR2 LAMTOR2 PRO2012 FAM204A MAPKAPK5-AS1 TTC33 DNASE1L3 TAS2R13 FMO4 TMEM183A MAPK4 WNT6 GUCY2D MGAT3 ZNF224
ST6GALNAC5 LPAL2 TAS2R3 DMRT1 CTNS ARHGEF15 LINC01587 CABP2 GCK H2BC12 S100A13 PSMB8 GMEB2 TEKT2 GPR162 C19orf73 RECQL NEBL CASP3 RPS24 INHBC SYCP1 PRUNE1 UBTF MED12
LOC100131825 PAPPA2 CHST5 ACADS TRPC2 TUT7 OSGIN1 CRYM IRF9 LSS CHM LOC729164 HTR7 PGS1 TLE6 GUCA1A LMF2 NEUROG3 TPT1P8 SLC22A13 PSG3 HTR1A PAX3 PDE4DIP FETUB
RPS6KA6 FSCN2 MAGEC2 TONSL DISC1 MCAT LIMK2 CHRNA10 WNT2B HSF2 MIP PPP2CB GALR2 KIF25 BCO1 MED16 MYO1A TM4SF5 TNFRSF11A MAU2 XRCC3 SIRT7 MYH7 PODNL1 YME1L1
PAFAH1B1 SIRT3 PYCR3 NRG2 MPIG6B DNALI1 DCAF6 HPS5 GAREM1 PDC RBP4 RHOT2 AOC4P SLC12A3 TNNC1 TRIM3 CCNA1 SCTR KCNH2 TEX41 CHKB ZNF710 PAFAH2 MPP3 CEND1
DHX32 NAA35 CFAP74 SUGP1 CRX KAZN LMO7 CCDC40 AMELX SNTB1 COL18A1 ATP9B ARFGAP1 PCYT1B KNG1 NFS1 GRIA3 ACKR5 OVOL2 MTM1 CNTN5 TRAPPC9 SP4 NEU3 QPCTL
NDUFAF7 ELOA KCNV2 HSD17B1 NPFFR1 PRAMEF10 PGPEP1 GLP1R FKBPL RGS6 ATP5F1A OR6A2 PGP DDN CUL9 VRTN KDM8 GLRA1 MOS THRB ROBO4 KCNA4 ATG13 BLZF1 IL18BP
TBCE SYMPK TSLIG3A SERBP1 GNAZ RIOK3 TRD P2RX2 CABIN1 ZPR1P1 NAB2 FOXB1 ADAM15 UBE2D1 CEP250 THEM6 LINC00837 OR2B6 GIT2 JUP PRDM9 SPTBN5 ITGB8 MACROD1 SCO2
SEMA7A TMEM8B MSL3 EXOSC1 ZNF205-AS1 PLAAT2 ADGRG1 ING4 DRC3 OR2F2 IFNA7 OSM NOP14-AS1 SMPD2 YWHAH-AS1 PPA1 KRT9 CTBP2 CYP4F8 SATB1 PTGER1 CD36 PPP5C SCRN3 IVD
CLCN7 DRD2 NAT8B IFNA14 FGFR4 HESX1 CD300C NHERF4 SYT12 HCRTR1 SLC27A3 CDON FBXW11 TAS2R14 TMEM132A GART NCOR2 ZNF507 RPS6KA2 MAPKAPK5 CCKAR NMBR SLC50A1 CIRBP ARHGEF1

Down-regulated or lower (300):
STAG2, PGAP6, PXN, ITGB5, ZNF586, ADRB1, MAGEL2, RNF139, PLA2R1, ZNF304, GRIK4, RPL32, TRIP12, MAP3K9, IFNG, ARSL, DNAJC17, LBR, CNTNAP1, PIWIL1, ZNF484, AP1S2, CFD, N4BP2L2-IT2, ILK,
EFCAB14, H2AX, CCDC70, CCT2, SSR1, PPIG, CLIP2, CISD1, NCBP2, COG4, PPP2CA, SPG21, ONECUT1, TMPO, NKRF, FRMD4B, PIGC, ARMC8, USP49, AOAH, PGAM2, STK25, CDYL, IFT22, VHL,
CLSTN1, PRR7, RTF1, TPR, ZNF142, LILRA2, CHRM4, TMEM260, RBCK1, MC1R, SLC5A5, MNAT1, ZBED5, PCDHA9, SLC25A36, RFXANK, DENND2D, EIF5A, EEF1B2, FAM66D, ZNF813, BACE1, KRT37, HNRNPDL, DFFB,
SPX, EXOC6B, PARL, CBX5, PPP2R5E, NLGN3, MLLT10, EBNA1BP2, GPR143, ADAP1, ATRN, RPL39L, SCN5A, NRG1, TACC1, TBR1, CBL, TYMS, ATF2, PAX1, POP5, ATG2B, KRT35, MFAP3, QKI,
SHANK2, PFKFB2, RAB27A, PPIP5K1, CRYGB, MAX, NKX2-2, C2CD5, KRTAP1-3, PPP1R2C, LMTK1, KCNA2, RPS10, TICAM1, TGFB1I1, COL11A1, GNAI2, MTHFD1, NASP, SPOCK2, NF1, SGCD, SLC26A10P, ARSJ, KHDC1L,
TIMM9, CENPA, EEF1G, GPR50, ALOX12, AUNIP, GABRG3, RPL27, HOMER2, RPS3, OPTN, EMC3, VCX2, RGS17, DCC, LRRC75B, EXOSC4, SLC5A7, PMS2P3, FERMT1, CYP3A43, ONECUT2, RBM34, NNT, KIR2DS2,
CEP295, LARP1, WDR62, SUN1, NCOR1, TXK, NUDT1, RFC4, POGZ, NEUROD4, EMC8, STUM, VASH2, ABCD2, FHIP2B, ZZEF1, MAP4K5, MTA2, DUSP3, MAPK9, ARHGEF26, TK1, WNT16, DDB1, CMTM6,
VAT1, RASSF9, NUP54, BZW1, ADORA1, SEMA6D, KIR2DS1, ABLIM1, LYN, FAAP100, CNMD, MRPL16, ABHD6, RAD51B, FGF23, CEBPE, DICER1, CLIC4, RXRB, GPX2, AP1G1, CLDN16, ALG13, RPS27, TTTY15,
RPL41, SLITRK3, LSM14A, MRPL19, SPACA1, CTCF, PSMD2, KPNA4, KCNAB3, ZNF250, MRPL9, SFMBT1, PPP4R3B, GNPTAB, COPS4, ZMYM2, MAML1, SORBS3, PSMD11, RPS15A, SOX1, KLHL29, SMIM8, PURA, TMEM50A,
NECTIN3, H4C13, CATR1, BCL7B, GET1, UBASH3A, PURG, RAD51D, TAS2R7, PTP4A2, ALG8, ARPIN, PAX7, TIMCC, CHD1, SMG7-AS1, SLC25A37, FRAT1, PNMA3, NRAS, DGCR11, WDR83OS, RPL21, VOPP1, TET3,
POLG, EXD2, CPNE3, HDGFL3, PTPN1, ITSN2, ERBB2, DHRS7, PPP6R1, KDM3A, LRRC40, MKRN2, TCL6, TMEM109, MATN3, CLASP2, RPE, MAN1A2, KDELR2, PCNA, MON2, OR2H2, IGF1R, USP6NL, NPAS3,
BFSP2, NDUFAF5, SEPTIN8, FBXO22, ERH, H3C1, PWP1, ADAM5, FGF18, TRAK2, PCCB, ZNF629, PSME1, FOSL1, PTTG3P, SLC35F2, TRIAP1, DNMT1, TLL1, CHPF2, AGK, POTEKP, TENM4, ANP32E, PLPPR2
